Organism: Homo sapiens
Source: Enrichr library RNAseq Automatic GEO Signatures Human
Set type: genes differentially expressed between conditions of a GEO RNA-seq study

Up-regulated or higher (250):
AC009237.16, AC009237.17, AC009238.7, AC010970.2, ADGRE4P, ADGRF4, ADORA2B, ADRB2, ALOXE3, AMIGO2, ANXA8L1, AP1G2, APBA2, APBB2, ARHGEF28, ARHGEF37, ATP13A2, ATP6V0A4, BAIAP2L1, BCR, BDNF, BTBD3, BTRC, C19orf81, C1orf116,
C1QL4, C3orf52, CACNG6, CACNG8, CALY, CAP2, CARD11, CARD16, CAVIN2, CCDC190, CCDC85C, CCDC9B, CCRL2, CD200, CD74, CDCP1, CDIP1, CDK5R2, CDKN2A, CH507-42P11.2, CHMP4C, CLCN5, CNTN5, CNTNAP3, CNTNAP3B,
CNTNAP3P2, COBLL1, COL4A5, COL4A6, CPA4, CPNE7, CSRNP3, DAW1, DBNDD1, DCBLD1, DCBLD2, DDR1, DGKG, DHRS3, DMRTA1, DNAJC6, DOCK5, DUSP1, DUSP3, EBI3, EDN2, EFNA5, EGFL7, EPHA2, EPHB2,
EVA1C, EVI5, EXOC6, EXOC6B, EZR, F11R, F2RL1, FAM131C, FAM222B, FAM9A, FBLIM1, FBXL2, FNDC4, FSTL3, GADD45A, GATA6, GFOD1, GJA3, GLP2R, GPR87, GPRC5A, GPRC5B, GPRC5D, GRAP2, GRB14,
GRB7, GSDME, HACD1, HBD, HEG1, HHEX, HIP1R, HPCAL1, HTR7, HYI, ICAM1, IGF2BP3, IGFBP2, IGFBP7, IL32, IL33, ITGA2, ITGA3, KCNC4, KCNS1, KIAA0319L, KIAA1549, KIFC3, KLHL5, KNDC1,
KRT18, KRT19, KRT33B, KRT8P42, LACTB, LIF, LIMK2, LMNTD2, LXN, MAFK, MARCHF3, MCC, MCTP2, MEST, MGARP, MICALL1, MLLT11, MYCT1, NCEH1, NCS1, NECTIN2, NFE2L3, NIPAL1, NPFFR2, NR2F1,
OBSCN-AS1, OSTM1, OXGR1, PADI1, PCED1B, PDE12, PDE5A, PDLIM3, PDLIM5, PDZK1IP1, PHKA1, PHYHIP, PICK1, PIM2, PIP4K2C, PISD, PLA2G15, PLK2, PON2, PRKAG2, PRSS3, PSEN2, PSTPIP2, PTK2, PTPRF,
PTPRR, PVR, RAB11FIP1, RASSF7, REEP2, RFLNA, RGS20, RGS4, RHBDF2, RP1-186E20.1, RP11-529A4.4, RP11-544M22.13, RP5-1187M17.10, RPL13AP20, SCAND3, SCARB1, SEL1L3, SELP, SEMA4B, SERTM2, SGK1, SH3TC1, SH3TC2, SHANK1, SHB,
SHC3, SHROOM2, SHTN1, SLC12A8, SLC25A4, SLC35F3, SLC45A1, SLC45A3, SMPDL3B, SOX17, SPATS2, SPECC1, SPOCK3, SRGN, SSH2, ST3GAL5, STC2, STXBP2, SULT1E1, SUPT20HL2, SUSD5, SYT1, SYT3, TDRP, TFPI,
TGFB2, TMCC2, TMEM132A, TMEM184A, TMEM255B, TMEM41A, TMEM51, TNFAIP3, TNFRSF10B, TNFRSF8, TNIK, TOR1AIP2, TOR4A, TRAF4, TSPAN13, TSPAN9, UCHL1, USB1, USP53, VPS53, VSIG1, WLS, WNK4, XDH, ZNF702P

Down-regulated or lower (250):
A2M, AADAT, ABCC9, AC007325.1, AC098614.2, ACE, ACKR3, ACKR4, ACVRL1, ADAM33, ADRA2A, AKAP19, ALPL, AMPH, ANGPTL2, ANKRD65, ANO1, APBB1IP, APCDD1, AR, ARHGEF6, ARPIN, ATP10A, AXIN2, BAALC,
BAHCC1, BMPR1B, C3orf80, C5, CALHM2, CCDC136, CCN5, CDC20P1, CDC50B, CDO1, CEBPA, CH25H, CHST8, CMYA5, CNTN3, COL10A1, COL15A1, COL21A1, COL5A3, COMP, CRABP2, CRLF1, CRYBG1, CXCL12, CYP7B1,
DAAM2, DACT1, DAPK2, DCAF12L2, DCHS1, DCSTAMP, DKK2, DMRT2, DNM1, DUXAP9, EBF1, EBF2, EBF3, EDNRB, ELANE, ELFN1, ELN, EMX2, EN1, ENOX1, ENPP1, ENPP2, EPB41L3, ERG, ETV1,
EYA1, FAM131B, FAM20A, FBLN1, FBXO4, FMO1, FNDC1, FZD1, GAS1, GFRA1, GGT5, GGTLC4P, GLI3, GPAT2, GPC4, GPCPD1, GPR153, GREM2, GRID1, GSC, GUCY1B1, HCLS1, HDAC5, HNMT, HOXA10,
HOXA11, HOXA9, HOXC10, HOXC11, HSPB7, IFT122, IFT80, IL11RA, IRX1, IRX2, IRX2-DT, IRX3, IRX5, ITGA10, JMY, KANK4, KAZALD1, KCNJ8, KCTD12, KCTD15, KIAA1549L, KIAA1614, KIZ, LFNG, LHX8,
LMO3, LRP3, LRP4, LRRC15, LSP1, MASP1, MDC1, MEOX2, MMP11, MMP3, MMP9, MSX1, MTURN, MXRA8, MYLIP, N4BP2, NAB2, NCALD, NDNF, NFATC4, NHSL2, NINJ2, NOTUM, NR1H3, NRN1,
OLFM2, OLFML1, OLFML2A, OLFML2B, OLFML3, PABPC5, PAN2, PCDH18, PCDH9, PCDHGA10, PCDHGA11, PCDHGB7, PCMTD2, PCOLCE2, PDE1A, PDE3A, PDZRN3, PHACTR2, PITX2, PIWIL4, PLBD1, PLCL2, PLPP3, PLXNA4, PLXNC1,
PODNL1, POLA1, POM121L1P, POM121L9P, PRRX2, PRX, PTGFR, PTPN13, PTPRD, RAB39B, RCOR2, RNF112, RP11-673E1.3, RTN4RL1, RUNX1T1, S100A4, SCARA3, SESTD1, SETBP1, SFRP2, SHOX2, SIM1, SIX1, SLC1A3, SLC1A4,
SLC41A2, SLC43A1, SMAD1, SMARCA2, SMC1A, SMC4, SNED1, SNTB1, SNX9, SOBP, SOCS5, SP9, SPIN4, SPON1, STAC, SUSD2, SYNDIG1, SYNE3, TBX1, TBX15, TBX18, TBX5, TCF7, TCF7L2, TGFB3,
THRB, TMEM119, TMEM59L, TMT1A, TRIL, TRIM59, TSHZ2, TSHZ3, TSPAN11, TWIST1, TWIST2, VDR, VIT, WNT11, WNT2, WNT7B, XG, XPNPEP2, YPEL3, ZIC1, ZIC4, ZNF300, ZNF300P1, ZNF512, ZNF521

Gene list: Ovarian Ca-Msc Msc Transcriptomes GSE118624 1
Study: GSE118624
